Organism: Homo sapiens
Source: Harmonizome dataset Tahoe Therapeutics Tahoe 100M Perturbation Atlas
Set type: drug perturbation
Association: gene-drug perturbation associations by differential expression of gene following drug perturbation
Measurement: gene expression by RNA-seq

Increased expression (100):
- GAPDH (glyceraldehyde-3-phosphate dehydrogenase)
- ERO1A (endoplasmic reticulum oxidoreductase 1 alpha)
- EIF1 (eukaryotic translation initiation factor 1)
- RPS16 (ribosomal protein S16)
- PGK1 (phosphoglycerate kinase 1)
- EGFR (epidermal growth factor receptor)
- HSP90B1 (heat shock protein 90 beta family member 1)
- NDRG1 (N-myc downstream regulated 1)
- RPS6 (ribosomal protein S6)
- RPL37A (ribosomal protein L37a)
- GOLGA4 (golgin A4)
- JMJD1C (jumonji domain containing 1C)
- VIM (vimentin)
- B2M (beta-2-microglobulin)
- TXNRD1 (thioredoxin reductase 1)
- PTMA (prothymosin alpha)
- HERC4 (HECT and RLD domain containing E3 ubiquitin protein ligase 4)
- RPS3 (ribosomal protein S3)
- FTL (ferritin light chain)
- RAB1A (RAB1A, member RAS oncogene family)
- SERPINE2 (serpin family E member 2)
- AKAP12 (A-kinase anchoring protein 12)
- TMSB10 (thymosin beta 10)
- SETD5 (SET domain containing 5)
- LOC112694756 (uncharaterized LOC112694756)
- P4HB (prolyl 4-hydroxylase subunit beta)
- HSPA5 (heat shock protein family A (Hsp70) member 5)
- IGFBP3 (insulin like growth factor binding protein 3)
- RPL12 (ribosomal protein L12)
- NOP58 (NOP58 ribonucleoprotein)
- AKAP9 (A-kinase anchoring protein 9)
- RPS12 (ribosomal protein S12)
- LUC7L3 (LUC7 like 3 pre-mRNA splicing factor)
- PCBP2 (poly(rC) binding protein 2)
- DSCAM (DS cell adhesion molecule)
- ELL2 (elongation factor for RNA polymerase II 2)
- GBE1 (1,4-alpha-glucan branching enzyme 1)
- NAMPT (nicotinamide phosphoribosyltransferase)
- HM13 (histocompatibility minor 13)
- RBPJ (recombination signal binding protein for immunoglobulin kappa J region)
- SPAG9 (sperm associated antigen 9)
- RAB7A (RAB7A, member RAS oncogene family)
- ENO1 (enolase 1)
- CNOT2 (CCR4-NOT transcription complex subunit 2)
- RAP1B (RAP1B, member of RAS oncogene family)
- RPL34 (ribosomal protein L34)
- NEK7 (NIMA related kinase 7)
- CEMIP (cell migration inducing hyaluronidase 1)
- P4HA1 (prolyl 4-hydroxylase subunit alpha 1)
- DLG1 (discs large MAGUK scaffold protein 1)
- ZCCHC7 (zinc finger CCHC-type containing 7)
- RNF145 (ring finger protein 145)
- SND1 (staphylococcal nuclease and tudor domain containing 1)
- EIF5B (eukaryotic translation initiation factor 5B)
- SUCO (SUN domain containing ossification factor)
- GNAS (GNAS complex locus)
- SEC31A (SEC31 homolog A, COPII component)
- MAGI2 (membrane associated guanylate kinase, WW and PDZ domain containing 2)
- NR3C1 (nuclear receptor subfamily 3 group C member 1)
- ZFAND3 (zinc finger AN1-type containing 3)
- ZC3H15 (zinc finger CCCH-type containing 15)
- MAP1B (microtubule associated protein 1B)
- HSP90AB1 (heat shock protein 90 alpha family class B member 1)
- KMT2C (lysine methyltransferase 2C)
- INSIG2 (insulin induced gene 2)
- ZRANB2 (zinc finger RANBP2-type containing 2)
- RACK1 (receptor for activated C kinase 1)
- RBM39 (RNA binding motif protein 39)
- PDPK1 (3-phosphoinositide dependent protein kinase 1)
- ATP13A3 (ATPase 13A3)
- WWTR1 (WW domain containing transcription regulator 1)
- LDHA (lactate dehydrogenase A)
- CD109 (CD109 molecule)
- ARPC2 (actin related protein 2/3 complex subunit 2)
- ARIH1 (ariadne RBR E3 ubiquitin protein ligase 1)
- UGCG (UDP-glucose ceramide glucosyltransferase)
- SEPTIN2 (septin 2)
- CANX (calnexin)
- NPEPPS (aminopeptidase puromycin sensitive)
- NFAT5 (nuclear factor of activated T cells 5)
- MMAB (metabolism of cobalamin associated B)
- FNBP1L (formin binding protein 1 like)
- RAB3GAP1 (RAB3 GTPase activating protein catalytic subunit 1)
- PABPC1 (poly(A) binding protein cytoplasmic 1)
- ZSWIM6 (zinc finger SWIM-type containing 6)
- LRP1B (LDL receptor related protein 1B)
- ITGB1 (integrin subunit beta 1)
- MYO6 (myosin VI)
- PTPN12 (protein tyrosine phosphatase non-receptor type 12)
- SEC63 (SEC63 protein translocation regulator)
- DDX56 (DEAD-box helicase 56)
- DENND4A (DENN domain containing 4A)
- AFF4 (ALF transcription elongation factor 4)
- DNAJC3 (DnaJ heat shock protein family (Hsp40) member C3)
- ANKRD28 (ankyrin repeat domain 28)
- HNRNPD (heterogeneous nuclear ribonucleoprotein D)
- ARID4B (AT-rich interaction domain 4B)
- ERRFI1 (ERBB receptor feedback inhibitor 1)
- DNAJC1 (DnaJ heat shock protein family (Hsp40) member C1)
- BIRC6 (baculoviral IAP repeat containing 6)

Decreased expression (100):
- CD55 (CD55 molecule (Cromer blood group))
- PSD3 (pleckstrin and Sec7 domain containing 3)
- PDE10A (phosphodiesterase 10A)
- VCL (vinculin)
- EFNA5 (ephrin A5)
- DOCK4 (dedicator of cytokinesis 4)
- COL5A2 (collagen type V alpha 2 chain)
- PDE4D (phosphodiesterase 4D)
- ARB2A (ARB2 cotranscriptional regulator A)
- PDLIM5 (PDZ and LIM domain 5)
- FOXP1 (forkhead box P1)
- EXT1 (exostosin glycosyltransferase 1)
- AGAP1 (ArfGAP with GTPase domain, ankyrin repeat and PH domain 1)
- FNDC3A (fibronectin type III domain containing 3A)
- SMYD3 (SET and MYND domain containing 3)
- NABP1 (nucleic acid binding protein 1)
- ATP1B1 (ATPase Na+/K+ transporting subunit beta 1)
- MBD5 (methyl-CpG binding domain protein 5)
- CUL3 (cullin 3)
- USP34 (ubiquitin specific peptidase 34)
- VMP1 (vacuole membrane protein 1)
- ASPH (aspartate beta-hydroxylase)
- SOX5 (SRY-box transcription factor 5)
- ARID2 (AT-rich interaction domain 2)
- MYCBP2 (MYC binding protein 2)
- YWHAZ (tyrosine 3-monooxygenase/tryptophan 5-monooxygenase activation protein zeta)
- MAML2 (mastermind like transcriptional coactivator 2)
- POTEF (POTE ankyrin domain family member F)
- SGIP1 (SH3GL interacting endocytic adaptor 1)
- CNKSR3 (CNKSR family member 3)
- OGA (O-GlcNAcase)
- GRB10 (growth factor receptor bound protein 10)
- ZC3H11A (zinc finger CCCH-type containing 11A)
- PRKCA (protein kinase C alpha)
- MAP4K5 (mitogen-activated protein kinase kinase kinase kinase 5)
- LMO7 (LIM domain 7)
- TNRC6A (trinucleotide repeat containing adaptor 6A)
- GPRC5A (G protein-coupled receptor class C group 5 member A)
- EIF4A2 (eukaryotic translation initiation factor 4A2)
- ANO6 (anoctamin 6)
- ASAP1 (ArfGAP with SH3 domain, ankyrin repeat and PH domain 1)
- PHIP (PHIP subunit of CUL4-Ring ligase complex)
- CAMTA1 (calmodulin binding transcription activator 1)
- RASSF8 (Ras association domain family member 8)
- PARD3 (par-3 family cell polarity regulator)
- FLNB (filamin B)
- KIF1B (kinesin family member 1B)
- RAI14 (retinoic acid induced 14)
- ACTG1 (actin gamma 1)
- IGF1R (insulin like growth factor 1 receptor)
- ARHGAP29 (Rho GTPase activating protein 29)
- WDR43 (WD repeat domain 43)
- CYRIB (CYFIP related Rac1 interactor B)
- LPP (LIM domain containing preferred translocation partner in lipoma)
- NAP1L1 (nucleosome assembly protein 1 like 1)
- EIF2S3 (eukaryotic translation initiation factor 2 subunit gamma)
- CALM2 (calmodulin 2)
- EXOC6B (exocyst complex component 6B)
- USP53 (ubiquitin specific peptidase 53)
- TAS2R14 (taste 2 receptor member 14)
- FMNL2 (formin like 2)
- ITPR2 (inositol 1,4,5-trisphosphate receptor type 2)
- TARS1 (threonyl-tRNA synthetase 1)
- CAMKMT (calmodulin-lysine N-methyltransferase)
- MAP4K4 (mitogen-activated protein kinase kinase kinase kinase 4)
- CD2AP (CD2 associated protein)
- HYCC1 (hyccin PI4KA lipid kinase complex subunit 1)
- FBXO11 (F-box protein 11)
- TAX1BP1 (Tax1 binding protein 1)
- DENND4C (DENN domain containing 4C)
- MYOF (myoferlin)
- ERC2 (ELKS/RAB6-interacting/CAST family member 2)
- MAP3K2 (mitogen-activated protein kinase kinase kinase 2)
- UBXN7 (UBX domain protein 7)
- EEF1G (eukaryotic translation elongation factor 1 gamma)
- KIF5B (kinesin family member 5B)
- MIER1 (MIER1 transcriptional regulator)
- SSBP2 (single stranded DNA binding protein 2)
- EIF2AK3 (eukaryotic translation initiation factor 2 alpha kinase 3)
- NUP153 (nucleoporin 153)
- RB1CC1 (RB1 inducible coiled-coil 1)
- PRRC2C (proline rich coiled-coil 2C)
- CAMSAP2 (calmodulin regulated spectrin associated protein family member 2)
- MED13 (mediator complex subunit 13)
- UBR5 (ubiquitin protein ligase E3 component n-recognin 5)
- BRD4 (bromodomain containing 4)
- KIF21A (kinesin family member 21A)
- HP1BP3 (heterochromatin protein 1 binding protein 3)
- KDM4B (lysine demethylase 4B)
- BRWD1 (bromodomain and WD repeat domain containing 1)
- PTPRG (protein tyrosine phosphatase receptor type G)
- PRPF8 (pre-mRNA processing factor 8)
- PRELID2 (PRELI domain containing 2)
- IMMP2L (inner mitochondrial membrane peptidase subunit 2)
- CTNNB1 (catenin beta 1)
- CPEB4 (cytoplasmic polyadenylation element binding protein 4)
- YAP1 (Yes1 associated transcriptional regulator)
- HOOK2 (hook microtubule tethering protein 2)
- NBAS (NBAS subunit of NRZ tethering complex)
- RIGI (RNA sensor RIG-I)

Gene list: Hydroxyurea_NCI-H596
Hydroxyurea perturbation in NCI-H596 cell line (Tahoe Therapeutics)
